# GSE201309 4 V 6 MATRINE HUMAN

Organism: Homo sapiens
Source: Enrichr library RummaGEO DrugPerturbations 2025
Set type: genes differentially expressed after treatment with a drug or compound
Resource: https://rummageo.com/

Up-regulated or higher (1479):
AACS, AAK1, ABCA7, ABHD12, ABHD14B, ABHD17C, ABHD2, ABHD5, ABTB1, ACACB, ACD, ACO1, ACOT11, ACOT9, ACSF2, ACSL1, ACSS1, ACTL8, ACTN1, ACTR2, ACTR3, ACVR1, ACVR2B, ACY3, ADA,
ADA2, ADAM10, ADAM17, ADAM9, ADAMTS14, ADAMTSL4, ADARB1, ADCY7, ADCY8, ADGRE2, ADGRE5, ADGRL1, ADPGK, AFF2, AGO4, AGRN, AHCYL2, AHR, AKAP13, AKT1, AKT3, ALAS1, ALDH4A1, ALDH9A1, ALDOC,
ALOX5AP, AMACR, ANKRD26, ANKRD28, ANKRD36B, ANKRD44, ANLN, ANO1, ANXA2, ANXA4, AOAH, AP1S2, AP2A2, APAF1, APBA2, APBB2, APH1B, APOBEC3B, APOBEC3C, APOBR, APOL6, APPL1, APPL2, ARB2A, ARF4,
ARHGAP1, ARHGAP17, ARHGAP21, ARHGAP26, ARHGAP30, ARHGAP31, ARHGEF1, ARHGEF10, ARHGEF2, ARHGEF40, ARIH1, ARIH2, ARL2BP, ARL6IP5, ARL8B, ARNT2, ARPC5, ARRB1, ARRB2, ARRDC2, ASAH1, ASAP1, ASB13, ASB2, ATAD2,
ATF6B, ATG13, ATG9A, ATOSB, ATP10D, ATP13A2, ATP2B4, ATP6AP1, ATP6AP2, ATP6V1B2, ATP6V1C1, ATP6V1D, ATP7B, ATP8B2, ATP8B4, ATRN, ATXN1, ATXN7, AZIN1, AZU1, B3GNT2, B3GNT5, B4GALT1, B4GALT5, BAMBI,
BAZ2A, BCL11B, BCL2L1, BCL6, BCOR, BET1L, BHLHE40, BLTP3A, BLVRA, BMAL1, BMP1, BMPR2, BMX, BNIP3L, BRME1, BSDC1, BST2, BTBD1, BTBD19, BTBD2, C19orf38, C1GALT1C1, C1orf162, C1orf198, C1orf21,
C1QTNF4, C2CD2, C3, C3orf62, C3orf80, C5orf15, C5orf24, C8orf58, C8orf82, CA5B, CAB39L, CABLES1, CACNB3, CALHM2, CALU, CAMK2G, CAMKK1, CAP1, CAPN2, CAPN7, CAPRIN1, CASP1, CASP2, CASZ1, CBFA2T2,
CCDC136, CCDC28B, CCDC66, CCDC7, CCDC85C, CCDC88A, CCDC92, CCDC93, CCDC9B, CCL5, CCM2L, CCN3, CCNA1, CCNG1, CCNG2, CCNJ, CCPG1, CCR1, CD164, CD276, CD300LF, CD37, CD38, CD44, CD46,
CD47, CD68, CD69, CD82, CD83, CDK14, CDK18, CDK19, CDKN1B, CDKN2D, CDS2, CDYL, CELF2, CELSR3, CENPA, CENPF, CEP170, CERT1, CFP, CGGBP1, CHD3, CHI3L1, CHPF, CHSY1, CIC,
CIDEB, CISH, CKAP2, CKAP2L, CLASP1, CLASP2, CLCN6, CLEC12A, CLEC12B, CLEC1B, CLEC2A, CLEC5A, CLIC4, CLIP1, CLIP2, CLK3, CLMB, CLMN, CLSTN3, CLU, CMTM4, CMTM6, CMTM7, CNTROB, COG3,
COL22A1, COL4A2, COL7A1, COL9A2, COMMD3, COMMD3-BMI1, COPB1, COQ8B, CPNE3, CPQ, CPVL, CPXM1, CRACDL, CRAT, CREB3L2, CREG1, CRLF2, CRTAP, CRTC3, CRYBG3, CRYL1, CSF2RA, CSF3R, CSGALNACT2, CSRP1,
CST7, CSTB, CTBS, CTDSP2, CTNNA1, CTNNB1, CTSA, CTSB, CTSH, CTSS, CTSZ, CXCR4, CYB5D2, CYBRD1, CYFIP2, CYP46A1, CYP4V2, CYP51A1, CYTH2, CYTH3, CYTL1, DAG1, DARS2, DBI, DCAF12,
DCAF5, DCHS1, DCPH1, DCSTAMP, DDAH2, DDHD2, DDIT4, DDX3X, DDX60L, DENND11, DENND1A, DENND1C, DENND2D, DENND3, DENND4A, DENND4C, DENND5A, DENND6A, DERL1, DESI2, DGKI, DHCR7, DHFR, DHRS3, DIP2A,
DISC1, DISP2, DLG5, DLGAP4, DLL1, DLX1, DMXL2, DNAH1, DNAJC1, DNAJC10, DNASE2, DNMBP, DNMT3A, DOCK10, DOCK2, DOCK3, DOCK5, DOCK8, DOCK9, DOK3, DOP1B, DPP8, DRAM1, DUSP3, DVL2,
DYNC1I2, DYNC2I1, DYNLT1, DYSF, E2F6, E2F8, ECE1, ECHDC2, ECM1, EDEM1, EDEM2, EEF1AKMT3, EEPD1, EFHC1, EFR3A, EFR3B, EGFL7, EIF4E3, EIF4G2, EIF4G3, ELMO2, ELOVL5, EMB, ENG, ENO3,
ENTPD1, ENTPD5, ENY2, EOGT, EPC1, EPOP, ERAP1, ERBIN, ERC2, ERG28, ERLEC1, ERLIN1, ERN1, ESPL1, ESYT2, ETHE1, ETS2, ETV5, EXOC2, EXOC4, EXOG, EXTL3, F2RL3, FA2H, FADS2,
FAM107B, FAM111A, FAM124A, FAM135B, FAM13B, FAM180B, FAM20C, FAM43A, FASN, FBXO10, FCER1G, FCHO1, FCHSD1, FDPS, FEM1C, FGD4, FGGY, FGR, FHIP2A, FIG4, FLCN, FLII, FLNB, FLOT1, FMNL2,
FMNL3, FNDC10, FNDC11, FNDC3A, FNDC3B, FNIP2, FOSL2, FOXN3, FOXRED2, FSTL3, FUCA1, FUCA2, FXYD5, FZD2, GAA, GAB2, GAD1, GALNS, GALNT6, GAS7, GBE1, GDNF, GDPD5, GGA2, GGTA1,
GK, GLB1, GLI4, GLIPR2, GLO1, GLT8D1, GLUL, GM2A, GMPPB, GNA12, GNAI2, GNE, GNS, GOLGA2, GOLGA4, GOLGA6L9, GOLGA8H, GOLGA8N, GOLGA8O, GOLGB1, GPD2, GPNMB, GPR108, GPR132, GPR180,
GPR183, GPSM2, GRB10, GRINA, GRN, GSK3B, GSTK1, GTF3C3, GUCY1A2, GUCY2D, GUSB, GYS1, GZF1, H6PD, HACD4, HAT1, HAUS6, HCK, HCST, HDAC6, HDGFL3, HEATR5B, HEG1, HERC1, HEXA,
HEXB, HGSNAT, HHAT, HIBADH, HIF1A, HINT3, HIPK3, HIVEP2, HLA-B, HLA-C, HLA-E, HLTF, HMGCR, HMGCS1, HNRNPC, HNRNPUL1, HOMER2, HOMER3, HOXA10, HOXA13, HOXA9, HOXC10, HOXC5, HOXC9, HP1BP3,
HPS4, HPSE, HRH2, HS1BP3, HSD17B4, HSPA13, HSPB1, HTATIP2, HTRA1, HUWE1, ICAM4, IDH1, IDI1, IDUA, IFI16, IFI6, IFT27, IGF2R, IL10RA, IL10RB, IL18, IL18R1, IL31RA, IL32, IL4R,
IL6R, ILK, IMPA2, INAVA, INKA1, INKA2, INPP4A, INPP4B, INPP5B, INPP5F, INSIG1, INSM1, INTS8, IQGAP1, IQGAP2, IQGAP3, IQSEC1, IRAK2, IRF1, IRF5, IRF8, IRS2, ITGA3, ITGA4, ITGA5,
ITGA6, ITGA7, ITGAL, ITGAX, ITGB1, ITGB2, ITM2B, ITM2C, ITPR1, ITSN1, IVD, JADE2, JAK1, JARID2, KANK2, KANSL3, KBTBD11, KCNE1, KCNE3, KCNH4, KCNH8, KCNK6, KCTD7, KDM3B, KDM4A,
KDM4B, KDM6A, KDM6B, KDM7A, KHNYN, KIAA0232, KIAA1143, KIAA1191, KIDINS220, KIF13B, KIF15, KIF1B, KIF1C, KIF20A, KIF21B, KIF3C, KIFC2, KLF10, KLF6, KLHL24, KLHL35, KLHL36, KMT5C, LACC1, LAIR1,
LAMB3, LAMC1, LAMP2, LAMP5, LAPTM4A, LAPTM5, LASP1, LCP2, LDLR, LEMD2, LEPROT, LFNG, LGALS3, LGALS8, LGALS9, LHFPL6, LILRA2, LIMS1, LIN7B, LMNA, LMO1, LMO2, LMO7, LNPEP, LNPK,
LNX2, LONP1, LONRF1, LPCAT1, LPGAT1, LPIN1, LPP, LPXN, LRCH1, LRG1, LRMDA, LRP11, LRP8, LRRC41, LRRC52, LRRFIP2, LSP1, LTN1, LUZP1, LY6E, LYN, LYSMD4, LYST, LYZ, LZTFL1,
MACF1, MACROH2A1, MAGED2, MAML3, MAN2A1, MAN2B2, MAP3K10, MAP3K2, MAP3K3, MAP3K5, MAP3K9, MAP4, MAP4K4, MAPKAPK3, MARCHF3, MARCKS, MARCO, MAST3, MAVS, MBD6, MBLAC2, MCEMP1, MCTP1, MDFIC, MEGF9,
MELTF, METAP1D, METRN, MFSD6, MGAT5, MGLL, MGST3, MICALL2, MICB, MID1IP1, MIMS2, MINK1, MLLT6, MMAB, MMD, MMP2, MMP28, MNDA, MNMIP1, MOB3C, MOSPD3, MOV10, MPRIP, MPV17L, MPZ,
MPZL1, MRC2, MROH1, MROH6, MS4A4A, MS4A6A, MS4A7, MSMO1, MSN, MSRB2, MSRB3, MT1G, MTCL2, MTDH, MTFR1, MTHFR, MTHFSD, MTMR14, MTURN, MUSK, MVB12B, MVK, MXD1, MYB, MYD88,
MYO10, MYO15B, MYO1F, MYO1G, MYO5A, MYO9A, MYO9B, NAB1, NAPRT, NAV1, NAV2, NBEAL2, NBPF1, NBPF10, NBPF14, NBPF15, NBPF19, NBPF20, NBPF26, NBPF3, NBPF8, NBR1, NCAPG2, NCBP3, NCF2,
NCKAP1L, NCOA6, NCOR1, NCS1, NCSTN, NDEL1, NDFIP1, NDRG1, NDRG3, NDST1, NECAB2, NEDD4, NEGR1, NEK3, NEK6, NEK7, NEK9, NFATC2IP, NFIX, NHERF1, NHLRC3, NHS, NHSL2, NIBAN2, NIN,
NKG7, NLRP3, NOD1, NOL4L, NOTCH2, NPC1, NPC2, NPEPL1, NPTN, NPTXR, NR3C1, NREP, NSD2, NSF, NSMAF, NT5C2, NT5DC3, NTRK3, NUCB1, NUDT16, NUDT19, NUDT3, NUDT4, NUMB, NWD1,
NXPE3, OAS3, OAT, OBSCN, OGA, OGG1, OLFML2B, ONECUT2, OPRK1, OPTN, ORAI3, ORMDL1, OSBPL2, OSBPL9, OSGIN2, P2RX1, P2RX5, P2RY13, P2RY8, P3H1, PABPC1, PACS2, PAG1, PALM2AKAP2, PALS1,
PAPLN, PAQR6, PAQR8, PARP10, PARP3, PATL1, PBRM1, PBXIP1, PCBD1, PCBP3, PCBP4, PCCA, PCED1A, PCM1, PCNX1, PCOLCE2, PCYOX1, PCYOX1L, PCYT2, PDCD4, PDCD6IP, PDE1B, PDE4D, PDE7A, PDE8A,
PDE9A, PDHB, PDK3, PDPK1, PDZD8, PEAK1, PECAM1, PELI2, PER3, PFKFB3, PFKFB4, PGAP1, PGGHG, PGM1, PGM3, PGPEP1, PHACTR3, PHC2, PHF11, PHF20L1, PHF7, PHKA2, PHTF2, PHYH, PI4K2B,
PI4KA, PIAS1, PIAS3, PIGU, PIGZ, PIK3AP1, PIK3C2B, PIK3CG, PIK3IP1, PIK3R1, PIK3R3, PIK3R5, PIMREG, PIP4K2A, PIP5K1C, PITPNC1, PITRM1, PJA2, PLA2G4A, PLAGL2, PLAU, PLBD2, PLCB1, PLCG1, PLD3,
PLEC, PLEK, PLEKHA2, PLEKHA3, PLEKHA7, PLEKHF2, PLEKHG2, PLEKHH3, PLEKHO2, PLIN2, PLIN3, PLIN4, PLOD1, PLOD3, PLP2, PLPP3, PLPP5, PLPPR2, PLTP, PLXNC1, PLXND1, PNPLA2, POC1A, PODXL, POFUT1,
POGK, POLN, POU2F2, POU4F1, PPFIA3, PPIP5K2, PPP1R13B, PPP1R15A, PPP1R18, PPP1R26, PPP1R3D, PPP1R9B, PPP3R1, PPT1, PRAM1, PRC1, PRDX2, PREX1, PRKAR1A, PRKAR2A, PRKCB, PRKCD, PRMT2, PRNP, PRPF8,
PRR5L, PRRC1, PRSS12, PSD3, PSEN1, PSEN2, PSMA8, PSMB9, PTAFR, PTER, PTGES2, PTGS1, PTK2B, PTPN12, PTPN18, PTPN23, PTPN6, PTPN9, PTPRA, PTPRC, PTPRE, PTPRN2, PTTG1IP, PVR, PXDN,
PXK, PYGL, QNG1, QRICH1, RAB10, RAB11A, RAB11FIP1, RAB11FIP4, RAB11FIP5, RAB1A, RAB27A, RAB29, RAB2A, RAB31, RAB33B, RAB37, RAB3D, RAB3GAP1, RABEP1, RABGAP1L, RAD21, RAD54L2, RAD9B, RALB, RAP1GAP2,
RASAL3, RASD2, RASSF1, RASSF2, RASSF4, RB1, RBFOX2, RBM5, RBM6, RBMS1, RBSN, RCAN3, RCBTB1, RCBTB2, RCN1, RCSD1, RDH11, RECK, RENBP, REPIN1, RERE, RETN, RETREG1, RFLNB, RFTN1,
RFX2, RGS12, RGS18, RHBDF2, RHEB, RHOA, RHOBTB2, RHOC, RHOQ, RHOU, RIBC2, RIPK3, RIPOR1, RLF, RMDN1, RNASE1, RNASE3, RNASEL, RNF11, RNF123, RNF130, RNF144A, RNF146, RNF19A, RNF19B,
RNF213, RNF24, RNFT1, ROCK2, RORB, RPL9, RPP25, RPS6KA3, RRAGC, RRBP1, RRM2, RSU1, RUNX3, RUSF1, RYBP, S100A11, S100A4, S100A6, SACM1L, SANBR, SAP30L, SASH3, SAT2, SCAMP2, SCAMP5,
SCARB2, SCCPDH, SCGB1D1, SCPEP1, SCYL3, SDC4, SDK1, SEC14L2, SEC22B, SEC22C, SEC24D, SECISBP2L, SELENON, SELPLG, SEMA4C, SEPSECS, SEPTIN10, SEPTIN7, SERINC3, SERINC5, SERPINA1, SERPINB1, SERPINB2, SERPINB6, SERPINE2,
SERTAD1, SETD2, SETD7, SETDB2, SF3B1, SFXN3, SGK3, SGSM2, SH3BGRL3, SH3BP2, SH3D19, SH3GLB1, SH3KBP1, SH3RF1, SH3RF3, SH3TC1, SH3YL1, SHC1, SHFL, SHISA5, SHMT1, SHROOM2, SIGLEC5, SIGLEC7, SIPA1L2,
SIPA1L3, SIRPA, SIRPB1, SIRT2, SKAP2, SKI, SKIC3, SLC16A9, SLC17A5, SLC1A3, SLC1A4, SLC23A1, SLC24A1, SLC24A3, SLC25A12, SLC25A23, SLC25A24, SLC25A30, SLC25A35, SLC26A6, SLC26A9, SLC27A1, SLC2A3, SLC35H1, SLC37A2,
SLC38A12, SLC38A2, SLC41A1, SLC44A1, SLC45A4, SLC4A2, SLC5A3, SLC66A1, SLC67A1, SLC6A4, SLC7A8, SLC9D1, SLCO3A1, SLCO4C1, SLFN12L, SLMAP, SMAD3, SMAD6, SMARCC1, SMC1B, SMC4, SMC6, SMCR8, SMG6, SNN,
SNRK, SNTB1, SNW1, SNX18, SNX2, SNX30, SNX33, SOAT2, SORBS3, SORL1, SOX4, SP3, SPATA12, SPATC1, SPATS2L, SPG21, SPIRE1, SPNS1, SPON1, SPON2, SPPL2A, SPTLC2, SQLE, SQOR, SREBF1,
SRGAP2, SRGAP2B, SRGN, SRPK2, SRR, SSBP3, ST3GAL1, ST3GAL3, ST3GAL6, ST6GALNAC3, ST6GALNAC4, ST7L, ST8SIA3, STARD4, STAT2, STAT3, STAT5A, STEAP3, STIM1, STIMATE, STING1, STK39, STK4, STOM, STOX2,
STT3B, STX12, STX3, STX7, STXBP1, SUCNR1, SUMF2, SUN2, SWAP70, SYK, SYNJ2, SYNPO, TACC1, TADA3, TAF1, TAGAP, TANK, TAPBP, TASL, TASOR, TAX1BP1, TAX1BP3, TBC1D14, TBC1D16, TBC1D20,
TBC1D31, TBC1D5, TBC1D7, TBC1D9, TBXAS1, TCAF1, TCAIM, TCF7L2, TCTA, TDRD9, TDRKH, TEX2, TFAP2E, TGFBR1, TGM5, THBD, THEMIS2, TIMP1, TIPE2, TK2, TLCD3A, TLE3, TLN2, TLR4, TM9SF2,
TM9SF4, TMCC2, TMED10, TMED7, TMEM127, TMEM131, TMEM132E, TMEM163, TMEM185B, TMEM44, TMEM59, TMEM72, TMEM97, TMF1, TMX4, TNFAIP2, TNFRSF14, TNFRSF1B, TNFSF13B, TNFSF4, TNS3, TOM1, TOM1L2, TOP1MT, TOP2B,
TOX4, TP53INP2, TPBG, TPCN1, TPM1, TPM4, TPSB2, TPST2, TPX2, TRAF3IP3, TRAF6, TRAK1, TRAM1, TRAM2, TRAPPC9, TRIB3, TRIM22, TRIM38, TRIM44, TRIM46, TRIM56, TRIM71, TRPM2, TRPM7, TRPV2,
TSC22D3, TSNARE1, TSNAX, TSPAN17, TSPO, TTC3, TTLL3, TTR, TTYH3, TUBA1A, TUBB3, TXNIP, TYK2, TYRO3, UACA, UAP1L1, UBA3, UBA7, UBASH3B, UBE2L6, UBE2Q2, UBE3C, UBP1, UBR5, UBTD1,
UGDH, ULK1, ULK3, UNC13B, UNC13D, UNC79, UNCX, UPP1, USP27X, USP3, USP32, USP4, USP47, USP48, USP8, UTRN, UXS1, VAMP3, VASH1, VAT1, VAV1, VCL, VCX3B, VEGFA, VGLL4,
VHL, VIT, VLDLR, VPS13B, VPS13C, VPS16, VPS26C, VPS35, VPS36, VPS37C, VPS53, VPS54, VSIG10, VSIR, VWA5A, WAC, WAS, WASF2, WASHC2C, WASHC5, WDFY1, WDFY2, WDFY4, WDR37, WDR6,
WDR82, WDR88, WIPF1, WSB2, WWC3, XRN2, YME1L1, YPEL2, YPEL3, YPEL5, YWHAZ, ZBTB1, ZBTB18, ZBTB21, ZBTB8A, ZC3H13, ZC3H3, ZC3H6, ZCCHC14, ZCCHC24, ZCWPW1, ZDHHC13, ZDHHC14, ZDHHC3, ZEB2,
ZFP91, ZFP92, ZFYVE26, ZHX1, ZHX3, ZMAT1, ZMYM1, ZMYND11, ZNF197, ZNF275, ZNF292, ZNF318, ZNF333, ZNF337, ZNF395, ZNF438, ZNF469, ZNF506, ZNF536, ZNF621, ZNF623, ZNF629, ZNF664, ZNF706, ZNF747,
ZNRF2, ZSWIM4, ZXDA, ZYG11B

Down-regulated or lower (462):
TANK, TYW1B, PACSIN2, ANAPC2, MDH2, RPUSD4, NDUFV2, ANAPC7, NAXD, ABCB10, BRMS1L, DACH1, MRPL21, QDPR, PCDH8, GPATCH4, USP32, NDUFA2, NKAPD1, PKN1, EEF1B2, PCDHB11, ATP5IF1, PUS1, MRPL24,
ELP2, NOC4L, SF3B2, MLC1, DUS1L, PPY, PPAN-P2RY11, PTCD3, XRCC6, MRPL38, TARS1, MRPS34, UBE2C, PSMB2, MCRS1, ACAD9, WDR74, THOC6, SDCBP, PLEKHJ1, KTN1, UQCC1, PNO1, NMT1, AIRIM,
EIF1, ALG1, PTPN13, SLC35F2, PPM1G, ARHGDIA, MYCBP, BTBD3, USP39, MTMR2, HINT1, RNF138, PGBD5, NAA10, GABRA3, CHPT1, BEX2, FXN, ATOX1, ALDH3A2, MUS81, C17orf75, BYSL, JMJD4, RRS1,
NIP7, RAD9A, EI24, MALSU1, AMPD2, PHF5A, PPIE, AARS1, CNBP, BCAT1, TBCB, NSUN2, PSMD7, COTL1, TRMU, YEATS2, PUM3, GEMIN7, SURF2, ARMCX6, URM1, ADSL, SSRP1, LIN28B, MRPS16,
YWHAH, MRM3, LOC112694756, PRPF19, MRPL11, SMARCB1, NCLN, CENPM, TAF1C, AASDHPPT, CBX1, ATMIN, POLDIP2, UBAC1, PLPPR3, ISOC2, TIMCC, F8A2, PRPS1L1, MRPL37, PRMT5, PFDN1, IPO4, MCAT, BUD13,
NAA15, NDUFA9, LRFN4, COA4, PHB2, NDUFS3, TRAP1, CDCA7, ZNHIT2, DPH2, DHX34, MAIP1, TRAPPC4, SLC37A4, NOL11, SGPP1, SUCLG1, SRRT, SRSF2, PDAP1, HPGD, SNRPF, TTLL12, HIKESHI, MTFP1,
DBN1, EIF2B5, MAN1A1, PAK1IP1, POLR2E, COX6B1, MTERF4, SNF8, NEURL1, MRPL57, EML5, DPP3, EMD, ZNF598, EIF3G, TRIP13, PAICS, METTL26, NDUFV1, CA2, POLR1D, PPA1, CSNK2B, PSME3, UTP20,
ATP5F1A, OTUB1, PALS2, TCP1, MYL6B, ATF6, SIRAL1, CCT3, VPS72, GATA2, GATAD2A, ALG3, STK25, STIP1, HDAC4, NAT14, MRPL16, MRPL30, TMEM259, ANAPC15, ZNF141, FTSJ3, PSMB1, PTGES2, TYW3,
SLC25A5, CSNK1A1, RFXANK, LRPPRC, TYMS, TOMM40, NCAPH2, RUVBL1, CRKL, GTF3C5, ATIC, TERF2, VCP, CCDC47, MRPL58, APIP, TRMT2A, TIMM13, PPP6R3, MAEA, ZMYM2, ACAD8, PSMD9, TIMM21, EIF3I,
TCOF1, VDAC2, UBE2S, HSP90AA1, NAA25, RPP30, DOLPP1, PRMT6, ZNF581, CCDC124, VAC14, H2AZ1, HSH2D, HMOX2, TENT5C, SNRNP25, RXRA, ZNF266, SFXN4, CTSC, ACIN1, SF3B3, RUVBL2, MRM1, CLCF1,
POLR2H, PTRH2, SPNS2, GHITM, MRPL20, IMMT, SLC29A2, CDK2AP1, TRA2B, RPS12, DHX38, POLA2, F8A3, L3MBTL2, CD79B, SLC27A2, USP43, CERK, POLR2C, SARS1, RABL6, SLC3A2, MDH1, VTA1, EXOSC6,
UBE2E3, TUBB4B, MRPL48, RPL7L1, MTA2, HMGA1, DHODH, UBE2J2, GABARAPL1, RNF7, OBSL1, MSRB1, ASMTL, FCSK, PGAM4, EXOSC5, CCS, SNU13, SLC29A1, MYL12B, ATF5, IQCB1, UNG, RANGAP1, FIBP,
SLC25A39, ABCC10, MRPL45, POP5, ANAPC5, VAPA, MRTO4, TNK2, PRAME, SLC25A10, RPUSD1, SLC25A3, MRPL3, NUDT12, SURF1, RBM4, DDX41, VARS1, NOP16, MRPS2, KNOP1, EEF1E1, RASGRP2, DMAC1, ALYREF,
ESYT1, NFE2L1, AREG, MTMR9, RPL26L1, TWIST1, SEPTIN1, TWNK, TRIB1, CLPTM1L, NOC2L, TENT4A, RCC1, THAP12, ALDH1B1, METTL17, WDR12, ATXN10, PRIM1, CDHR1, CHST4, ILF2, MAGED1, ATP5F1B, RRP12,
AUP1, POLR2F, SRSF8, PSMD1, FBRSL1, ITM2A, NUDT11, CANX, DHX9, LAP3, PSMB5, MAGEB2, ARRDC4, NUP37, THYN1, DST, H2AX, TM7SF3, TEDC2, NPDC1, TLE5, PPP4R1, MTA3, SNAPC5, ZNF814,
CDCA5, PPIL2, NAT10, UBE2D3, SLC25A21, ARFGAP1, CANT1, DDX19A, RHOT2, NCOA3, RCE1, MRPS23, MTARC2, PCGF1, RNPS1, ATAD3A, UTP14A, CISD1, SLC66A2, ITM2C, SNX19, MKS1, GTF3A, IMPACT, NOP14,
MRPL49, ZNF268, SSNA1, COQ4, SRPRB, THOC3, NOLC1, CYB5A, DR1, NASP, EED, LIMD2, DDX19B, CCND2, NDUFA10, VPS4A, OXA1L, ST13, NDUFB7, HDAC3, POLE3, AFG3L2, EXOSC2, RTCB, HARS1,
NKRF, GSPT2, NBPF4, DPP7, DDX54, ATF7IP2, HDLBP, HSPD1, ATP1B3, GOLT1A, DKC1, FEN1, EIF3K, PES1, ST3GAL4, CHORDC1, S100A9, CA8, TAB1, DDX24, SMIM30, VDAC1, RNASEH2C, NIPA1, PARP8,
CXXC1, MRPS7, RNF181, TMX2, DCPS, HDHD2, PPIL1, ADRM1, DPF2, TPGS2, CEBPE, PSMC5

Study: GSE201309
